Organism: Homo sapiens
Source: Harmonizome dataset Tahoe Therapeutics Tahoe 100M Perturbation Atlas
Set type: drug perturbation
Association: gene-drug perturbation associations by differential expression of gene following drug perturbation
Measurement: gene expression by RNA-seq

Increased expression (100):
- AREG (amphiregulin)
- SLC2A3 (solute carrier family 2 member 3)
- MMP12 (matrix metallopeptidase 12)
- ERRFI1 (ERBB receptor feedback inhibitor 1)
- NPM1 (nucleophosmin 1)
- TMEM41B (transmembrane protein 41B)
- HSP90AB1 (heat shock protein 90 alpha family class B member 1)
- KIF5B (kinesin family member 5B)
- BIRC2 (baculoviral IAP repeat containing 2)
- DCBLD2 (discoidin, CUB and LCCL domain containing 2)
- TXNRD1 (thioredoxin reductase 1)
- CALM2 (calmodulin 2)
- XPO1 (exportin 1)
- TPM3 (tropomyosin 3)
- PTPRZ1 (protein tyrosine phosphatase receptor type Z1)
- PABPC1 (poly(A) binding protein cytoplasmic 1)
- ANXA1 (annexin A1)
- BCHE (butyrylcholinesterase)
- HSP90B1 (heat shock protein 90 beta family member 1)
- CCNL1 (cyclin L1)
- STARD4 (StAR related lipid transfer domain containing 4)
- RTN4 (reticulon 4)
- SBNO1 (strawberry notch homolog 1)
- CKAP5 (cytoskeleton associated protein 5)
- CLDN1 (claudin 1)
- ASPH (aspartate beta-hydroxylase)
- CLDND1 (claudin domain containing 1)
- HNRNPH1 (heterogeneous nuclear ribonucleoprotein H1)
- HSPA4 (heat shock protein family A (Hsp70) member 4)
- FXR1 (FMR1 autosomal homolog 1)
- TNPO1 (transportin 1)
- ARL6IP1 (ARL6 interacting reticulophagy regulator 1)
- IPO7 (importin 7)
- SET (SET nuclear proto-oncogene)
- EGLN1 (egl-9 family hypoxia inducible factor 1)
- IL6ST (interleukin 6 cytokine family signal transducer)
- NEBL (nebulette)
- BIRC3 (baculoviral IAP repeat containing 3)
- SSR1 (signal sequence receptor subunit 1)
- SLC38A2 (solute carrier family 38 member 2)
- GJA1 (gap junction protein alpha 1)
- BNIP3L (BCL2 interacting protein 3 like)
- TPX2 (TPX2 microtubule nucleation factor)
- SERPINB2 (serpin family B member 2)
- ITGB1 (integrin subunit beta 1)
- PDIA6 (protein disulfide isomerase family A member 6)
- THOC1 (THO complex subunit 1)
- HNRNPU (heterogeneous nuclear ribonucleoprotein U)
- MKI67 (marker of proliferation Ki-67)
- ADAM17 (ADAM metallopeptidase domain 17)
- NEK7 (NIMA related kinase 7)
- SRSF11 (serine and arginine rich splicing factor 11)
- RB1CC1 (RB1 inducible coiled-coil 1)
- CEP192 (centrosomal protein 192)
- ACTR2 (actin related protein 2)
- ARHGEF12 (Rho guanine nucleotide exchange factor 12)
- PNN (pinin, desmosome associated protein)
- VMP1 (vacuole membrane protein 1)
- DKK1 (dickkopf Wnt signaling pathway inhibitor 1)
- POLR2B (RNA polymerase II subunit B)
- ARHGAP12 (Rho GTPase activating protein 12)
- ENAH (ENAH actin regulator)
- ATP2C1 (ATPase secretory pathway Ca2+ transporting 1)
- KPNA4 (karyopherin subunit alpha 4)
- MEMO1 (mediator of cell motility 1)
- DNAJC5 (DnaJ heat shock protein family (Hsp40) member C5)
- RAB10 (RAB10, member RAS oncogene family)
- TPR (translocated promoter region, nuclear basket protein)
- PJA2 (praja ring finger ubiquitin ligase 2)
- CAND1 (cullin associated and neddylation dissociated 1)
- MIER1 (MIER1 transcriptional regulator)
- NDC80 (NDC80 kinetochore complex component)
- FAT1 (FAT atypical cadherin 1)
- PALS2 (protein associated with LIN7 2, MAGUK p55 family member)
- CAMTA1 (calmodulin binding transcription activator 1)
- WRN (WRN RecQ like helicase)
- STAT1 (signal transducer and activator of transcription 1)
- NKTR (natural killer cell triggering receptor)
- TOP2A (DNA topoisomerase II alpha)
- PHLDA1 (pleckstrin homology like domain family A member 1)
- MAP4K3 (mitogen-activated protein kinase kinase kinase kinase 3)
- ZNF146 (zinc finger protein 146)
- SMARCA5 (SNF2 related chromatin remodeling ATPase 5)
- RIMKLB (ribosomal modification protein rimK like family member B)
- BCLAF1 (BCL2 associated transcription factor 1)
- UBE2K (ubiquitin conjugating enzyme E2 K)
- KIAA1328 (KIAA1328)
- HNRNPR (heterogeneous nuclear ribonucleoprotein R)
- EEF1A1 (eukaryotic translation elongation factor 1 alpha 1)
- SMARCC1 (SWI/SNF related BAF chromatin remodeling complex subunit C1)
- GTF2E2 (general transcription factor IIE subunit 2)
- VAPA (VAMP associated protein A)
- CFAP97 (cilia and flagella associated protein 97)
- PANK3 (pantothenate kinase 3)
- AFG3L2 (AFG3 like matrix AAA peptidase subunit 2)
- CCT6A (chaperonin containing TCP1 subunit 6A)
- GDI2 (GDP dissociation inhibitor 2)
- FBXW7 (F-box and WD repeat domain containing 7)
- PGK1 (phosphoglycerate kinase 1)
- PDK4 (pyruvate dehydrogenase kinase 4)

Decreased expression (100):
- NLGN1 (neuroligin 1)
- TMSB10 (thymosin beta 10)
- GAPDH (glyceraldehyde-3-phosphate dehydrogenase)
- SCD (stearoyl-CoA desaturase)
- SEMA3A (semaphorin 3A)
- HSP90AA1 (heat shock protein 90 alpha family class A member 1)
- RPL23 (ribosomal protein L23)
- ROBO2 (roundabout guidance receptor 2)
- VIM (vimentin)
- MDM2 (MDM2 proto-oncogene)
- LRRTM4 (leucine rich repeat transmembrane neuronal 4)
- RPLP1 (ribosomal protein lateral stalk subunit P1)
- SEMA3C (semaphorin 3C)
- FTL (ferritin light chain)
- RPL35A (ribosomal protein L35a)
- HMGA2 (high mobility group AT-hook 2)
- RPL36 (ribosomal protein L36)
- ZSWIM6 (zinc finger SWIM-type containing 6)
- ZNF804A (zinc finger protein 804A)
- HSPB1 (heat shock protein family B (small) member 1)
- DLC1 (DLC1 Rho GTPase activating protein)
- RPS19 (ribosomal protein S19)
- YAP1 (Yes1 associated transcriptional regulator)
- TPI1 (triosephosphate isomerase 1)
- SYT1 (synaptotagmin 1)
- RPL26 (ribosomal protein L26)
- EEF2 (eukaryotic translation elongation factor 2)
- CELF2 (CUGBP Elav-like family member 2)
- TENM3 (teneurin transmembrane protein 3)
- S100A10 (S100 calcium binding protein A10)
- HSPA5 (heat shock protein family A (Hsp70) member 5)
- CNRIP1 (cannabinoid receptor interacting protein 1)
- LOC112694756 (uncharaterized LOC112694756)
- TPT1 (tumor protein, translationally-controlled 1)
- IGF2BP3 (insulin like growth factor 2 mRNA binding protein 3)
- ACTG1 (actin gamma 1)
- HMGA1 (high mobility group AT-hook 1)
- CCND1 (cyclin D1)
- RASAL2 (RAS protein activator like 2)
- SIPA1L1 (signal induced proliferation associated 1 like 1)
- ASH1L (ASH1 like histone lysine methyltransferase)
- SLC7A11 (solute carrier family 7 member 11)
- RPL9 (ribosomal protein L9)
- TRIO (trio Rho guanine nucleotide exchange factor)
- RPL11 (ribosomal protein L11)
- ANKS1B (ankyrin repeat and sterile alpha motif domain containing 1B)
- MACF1 (microtubule actin crosslinking factor 1)
- SQSTM1 (sequestosome 1)
- KCMF1 (potassium channel modulatory factor 1)
- DTNA (dystrobrevin alpha)
- NHSL1 (NHS like 1)
- NFIB (nuclear factor I B)
- AGAP1 (ArfGAP with GTPase domain, ankyrin repeat and PH domain 1)
- ETV6 (ETS variant transcription factor 6)
- EXOC4 (exocyst complex component 4)
- CDH12 (cadherin 12)
- PDE4D (phosphodiesterase 4D)
- ERO1A (endoplasmic reticulum oxidoreductase 1 alpha)
- RIMS2 (regulating synaptic membrane exocytosis 2)
- NUFIP2 (nuclear FMR1 interacting protein 2)
- FUS (FUS DNA/RNA binding protein)
- RBMS3 (RNA binding motif single stranded interacting protein 3)
- RAB7A (RAB7A, member RAS oncogene family)
- CUX1 (cut like homeobox 1)
- FAF1 (Fas associated factor 1)
- SSH2 (slingshot protein phosphatase 2)
- ANKRD11 (ankyrin repeat domain 11)
- POLR2A (RNA polymerase II subunit A)
- ANKRD28 (ankyrin repeat domain 28)
- RPL31 (ribosomal protein L31)
- SBF2 (SET binding factor 2)
- IMMP2L (inner mitochondrial membrane peptidase subunit 2)
- FSTL5 (follistatin like 5)
- EDARADD (EDAR associated via death domain)
- CSMD3 (CUB and Sushi multiple domains 3)
- PMEPA1 (prostate transmembrane protein, androgen induced 1)
- RPL34 (ribosomal protein L34)
- DDX46 (DEAD-box helicase 46)
- LPP (LIM domain containing preferred translocation partner in lipoma)
- RPS14 (ribosomal protein S14)
- RPS6 (ribosomal protein S6)
- GCG (glucagon)
- DIP2B (DIP2 acetate--CoA ligase B (putative))
- GNAS (GNAS complex locus)
- CBFB (core-binding factor subunit beta)
- RAD51B (RAD51 paralog B)
- RPS5 (ribosomal protein S5)
- PFN1 (profilin 1)
- RPS21 (ribosomal protein S21)
- TAF1D (TATA-box binding protein associated factor, RNA polymerase I subunit D)
- DST (dystonin)
- NAV3 (neuron navigator 3)
- ROBO1 (roundabout guidance receptor 1)
- MSRB3 (methionine sulfoxide reductase B3)
- VTI1A (vesicle transport through interaction with t-SNAREs 1A)
- RPL28 (ribosomal protein L28)
- HERC4 (HECT and RLD domain containing E3 ubiquitin protein ligase 4)
- EML6 (EMAP like 6)
- UBE2B (ubiquitin conjugating enzyme E2 B)
- TRA2A (transformer 2 alpha homolog)

Gene set: Phenylephrine (hydrochloride)_A-427
Phenylephrine (hydrochloride) perturbation in A-427 cell line (Tahoe Therapeutics)
